Gene list: GSE233679 14 V 11 NICOTINAMIDE HUMAN
Species: Homo sapiens
Database: Enrichr library RummaGEO DrugPerturbations 2025
Study: GSE233679
Set type: genes differentially expressed after treatment with a drug or compound
Resource: https://rummageo.com/

Up-regulated or higher (7):
- CEP295NL (CEP295 N-terminal like)
- DDI2 (DDI proteasomal shuttling factor 2)
- RUMY3 (RUMY family member 3)
- SERPINE1 (serpin family E member 1)
- SEZ6 (seizure related 6 homolog)
- PTCHD3 (patched domain containing 3 (gene/pseudogene))
- OR3A3 (olfactory receptor family 3 subfamily A member 3)

Down-regulated or lower (14):
ADORA1, AUNIP, DNAI7, FOXP1, H1-1, H1-3, LRRD1, LYZ, MYO18A, NACAD, OGFOD2, OR2T11, SPON2, TARP
